Gene set: CPC006 DV90 6H-chaetocin-0.08
Species: Homo sapiens
Database: Enrichr library LINCS L1000 Chem Pert
Set type: genes differentially expressed after treatment with a drug or compound
Resource: https://clue.io/

Up-regulated or higher (72):
- ABCC6 (ATP binding cassette subfamily C member 6)
- ADGRE5 (adhesion G protein-coupled receptor E5)
- AHCYL2 (adenosylhomocysteinase like 2)
- AMT (aminomethyltransferase)
- AMZ2 (archaelysin family metallopeptidase 2)
- APOC4 (apolipoprotein C4)
- ARID4B (AT-rich interaction domain 4B)
- ARL4C (ARF like GTPase 4C)
- ASB4 (ankyrin repeat and SOCS box containing 4)
- ASGR2 (asialoglycoprotein receptor 2)
- ATN1 (atrophin 1)
- ATP11B (ATPase phospholipid transporting 11B (putative))
- ATP2B2 (ATPase plasma membrane Ca2+ transporting 2)
- BCAT1 (branched chain amino acid transaminase 1)
- BCKDK (branched chain keto acid dehydrogenase kinase)
- BCL6 (BCL6 transcription repressor)
- BMP3 (bone morphogenetic protein 3)
- BRCA2 (BRCA2 DNA repair associated)
- BSPRY (B-box and SPRY domain containing)
- CAPRIN1 (cell cycle associated protein 1)
- CAPZA2 (capping actin protein of muscle Z-line subunit alpha 2)
- CCDC144A (coiled-coil domain containing 144A)
- CCND2 (cyclin D2)
- CCR3 (C-C motif chemokine receptor 3)
- CDYL (chromodomain Y like)
- CLDN7 (claudin 7)
- COL11A2 (collagen type XI alpha 2 chain)
- DDX19A (DEAD-box helicase 19A)
- DEXI (Dexi homolog)
- DKFZP434A062 (uncharacterized LOC26102)
- DLEC1 (DLEC1 cilia and flagella associated protein)
- DOCK6 (dedicator of cytokinesis 6)
- DPM3 (dolichyl-phosphate mannosyltransferase subunit 3, regulatory)
- EDEM3 (ER degradation enhancing alpha-mannosidase like protein 3)
- ERG (ETS transcription factor ERG)
- ESR1 (estrogen receptor 1)
- FBXO24 (F-box protein 24)
- FGFR3 (fibroblast growth factor receptor 3)
- FMO2 (flavin containing dimethylaniline monoxygenase 2)
- FN1 (fibronectin 1)
- GARRE1 (granule associated Rac and RHOG effector 1)
- GAS2 (growth arrest specific 2)
- GINS2 (GINS complex subunit 2)
- GJB3 (gap junction protein beta 3)
- GOLGA2 (golgin A2)
- GOLGB1 (golgin B1)
- HAB1
- HSP90B1 (heat shock protein 90 beta family member 1)
- HSPH1 (heat shock protein family H (Hsp110) member 1)
- IL16 (interleukin 16)
- IPPK (inositol-pentakisphosphate 2-kinase)
- ITGB3 (integrin subunit beta 3)
- ITGB4 (integrin subunit beta 4)
- MELK (maternal embryonic leucine zipper kinase)
- MYO1F (myosin IF)
- NR2F6 (nuclear receptor subfamily 2 group F member 6)
- NREP (neuronal regeneration related protein)
- OLFML2B (olfactomedin like 2B)
- PHGDH (phosphoglycerate dehydrogenase)
- PLA2G2E (phospholipase A2 group IIE)
- PNLIPRP2 (pancreatic lipase related protein 2 (gene/pseudogene))
- PTK2B (protein tyrosine kinase 2 beta)
- RAB27A (RAB27A, member RAS oncogene family)
- RARB (retinoic acid receptor beta)
- ST8SIA2 (ST8 alpha-N-acetyl-neuraminide alpha-2,8-sialyltransferase 2)
- TGM2 (transglutaminase 2)
- TMEM258 (transmembrane protein 258)
- TOB2 (transducer of ERBB2, 2)
- ZNF586 (zinc finger protein 586)
- ZSWIM1 (zinc finger SWIM-type containing 1)
- ZWILCH (zwilch kinetochore protein)
- ZWINT (ZW10 interacting kinetochore protein)

Down-regulated or lower (53):
ABCA5, ABCA6, ABCC2, ACTL7A, ADD3, AICDA, AP3S2, APC2, ARAP2, ARHGAP26, ARHGAP35, ASMT, ASPH, BEX4, BMP7, BTF3P11, CDKN1B, CEP135, CHERP, COL4A3, COX7C, CPA2, DNASE2, DSP, DTNA,
ELK4, ETHE1, FERMT2, FHL1, FXYD7, GABBR2, GAL, GGA2, GINS3, HAVCR1, HTR3A, ID2, IFNA2, JADE2, LHX1, LINC01565, NFIB, PPP2R5D, PRRC2C, RALBP1, RECK, SMNDC1, TCF12, TRAM2, UTP25,
ZSCAN12, ZYX, ZZEF1
